Set: CPC014 A549 24H-a8674-10.0
Species: Homo sapiens
Database: Enrichr library LINCS L1000 Chem Pert
Set type: genes differentially expressed after treatment with a drug or compound
Resource: https://clue.io/

Up-regulated or higher (69):
- RETSAT (retinol saturase)
- MBNL1 (muscleblind like splicing regulator 1)
- SLCO5A1 (solute carrier organic anion transporter family member 5A1)
- APOOL (apolipoprotein O like)
- EIF4B (eukaryotic translation initiation factor 4B)
- LOC145678
- TACC2 (transforming acidic coiled-coil containing protein 2)
- PLCE1 (phospholipase C epsilon 1)
- DNAJC6 (DnaJ heat shock protein family (Hsp40) member C6)
- DPYSL4 (dihydropyrimidinase like 4)
- APBA1 (amyloid beta precursor protein binding family A member 1)
- GTF2H2B (general transcription factor IIH subunit 2B (pseudogene))
- ENTREP3 (endosomal transmembrane epsin interactor 3)
- LMO4 (LIM domain only 4)
- ERG (ETS transcription factor ERG)
- DNM1L (dynamin 1L)
- PCMT1 (protein-L-isoaspartate (D-aspartate) O-methyltransferase)
- ASRGL1 (asparaginase and isoaspartyl peptidase 1)
- C1orf35 (chromosome 1 open reading frame 35)
- IGF1R (insulin like growth factor 1 receptor)
- ZXDB (zinc finger X-linked duplicated B)
- UBE3C (ubiquitin protein ligase E3C)
- B9D2 (B9 domain containing 2)
- AKR1C3 (aldo-keto reductase family 1 member C3)
- WASHC3 (WASH complex subunit 3)
- ADAMTS8 (ADAM metallopeptidase with thrombospondin type 1 motif 8)
- STX1A (syntaxin 1A)
- PAX4 (paired box 4)
- RPA2 (replication protein A2)
- KCND3 (potassium voltage-gated channel subfamily D member 3)
- AKAP13 (A-kinase anchoring protein 13)
- PRKX (protein kinase cAMP-dependent X-linked catalytic subunit)
- HTR5A (5-hydroxytryptamine receptor 5A)
- CSN1S1 (casein alpha s1)
- NR0B2 (nuclear receptor subfamily 0 group B member 2)
- TGM4 (transglutaminase 4)
- PAX8 (paired box 8)
- EPOR (erythropoietin receptor)
- ZWINT (ZW10 interacting kinetochore protein)
- PLK1 (polo like kinase 1)
- ITCH (itchy E3 ubiquitin protein ligase)
- CUL9 (cullin 9)
- DNTTIP2 (deoxynucleotidyltransferase terminal interacting protein 2)
- NPHP4 (nephrocystin 4)
- WNT7A (Wnt family member 7A)
- ARID4B (AT-rich interaction domain 4B)
- KDM5B (lysine demethylase 5B)
- GRIK1 (glutamate ionotropic receptor kainate type subunit 1)
- SNCA (synuclein alpha)
- GJD2 (gap junction protein delta 2)
- KCNJ12 (potassium inwardly rectifying channel subfamily J member 12)
- CREBBP (CREB binding lysine acetyltransferase)
- IL27RA (interleukin 27 receptor subunit alpha)
- PRPF4 (pre-mRNA splicing tri-snRNP complex factor PRPF4)
- ITGA5 (integrin subunit alpha 5)
- LOX (lysyl oxidase)
- NR0B1 (nuclear receptor subfamily 0 group B member 1)
- NAV2 (neuron navigator 2)
- CDC14A (cell division cycle 14A)
- MVB12B (multivesicular body subunit 12B)
- TCF3 (transcription factor 3)
- CASP1 (caspase 1)
- AAK1 (AP2 associated kinase 1)
- UBR7 (ubiquitin protein ligase E3 component n-recognin 7)
- DMWD (DM1 locus, WD repeat containing)
- EDEM1 (ER degradation enhancing alpha-mannosidase like protein 1)
- C2CD5 (C2 calcium dependent domain containing 5)
- KNG1 (kininogen 1)
- WSB2 (WD repeat and SOCS box containing 2)

Down-regulated or lower (47):
- KLHL21 (kelch like family member 21)
- MELK (maternal embryonic leucine zipper kinase)
- RAB27A (RAB27A, member RAS oncogene family)
- CA12 (carbonic anhydrase 12)
- CASQ2 (calsequestrin 2)
- NGRN (neugrin, neurite outgrowth associated)
- AFM (afamin)
- APOC4 (apolipoprotein C4)
- ATXN7L1 (ataxin 7 like 1)
- ZSCAN12 (zinc finger and SCAN domain containing 12)
- CEP135 (centrosomal protein 135)
- AZGP1 (alpha-2-glycoprotein 1, zinc-binding)
- CLDN18 (claudin 18)
- GNAL (G protein subunit alpha L)
- ABLIM1 (actin binding LIM protein 1)
- AURKA (aurora kinase A)
- ERBB2 (erb-b2 receptor tyrosine kinase 2)
- RETREG2 (reticulophagy regulator family member 2)
- DRD1 (dopamine receptor D1)
- API5 (apoptosis inhibitor 5)
- ZYX (zyxin)
- B3GALT1 (beta-1,3-galactosyltransferase 1)
- ASH1L (ASH1 like histone lysine methyltransferase)
- KIFBP (kinesin family binding protein)
- GHRHR (growth hormone releasing hormone receptor)
- APPBP2 (amyloid beta precursor protein binding protein 2)
- ATP6V1E1 (ATPase H+ transporting V1 subunit E1)
- PARP2 (poly(ADP-ribose) polymerase 2)
- BRCA2 (BRCA2 DNA repair associated)
- CCHCR1 (coiled-coil alpha-helical rod protein 1)
- ZZEF1 (zinc finger ZZ-type and EF-hand domain containing 1)
- DDX27 (DEAD-box helicase 27)
- OXCT1 (3-oxoacid CoA-transferase 1)
- AMDHD2 (amidohydrolase domain containing 2)
- ESRRA (estrogen related receptor alpha)
- LHX1 (LIM homeobox 1)
- ATP9A (ATPase phospholipid transporting 9A)
- CD320 (CD320 molecule)
- TIMELESS (timeless circadian regulator)
- APOD (apolipoprotein D)
- FGA (fibrinogen alpha chain)
- AHSA1 (activator of HSP90 ATPase activity 1)
- ZSCAN16 (zinc finger and SCAN domain containing 16)
- BOLA1 (bolA family member 1)
- ARHGAP28 (Rho GTPase activating protein 28)
- NTRK2 (neurotrophic receptor tyrosine kinase 2)
- DNASE1L1 (deoxyribonuclease 1 like 1)
